Organism: Homo sapiens
Source: Enrichr library LINCS L1000 Chem Pert
Set type: genes differentially expressed after treatment with a drug or compound
Resource: https://clue.io/

Up-regulated or higher (104):
ACSF2, CD7, FAM234B, DOCK6, HLA-DRA, PDGFRL, ITGA2B, MAP3K7, UGCG, ITGA6, IL13RA1, DLEC1, DSP, ASAP2, TMEM39B, RGS9, GNRHR, DNAJC6, PPIA, NOS2, HUS1, HEATR1, TERF2IP, ASGR2, ADH5,
CPNE6, ITGA5, C5, ALDH7A1, CDC14B, TM4SF1, CDC14A, CGA, PRKCI, ELK4, KDM3A, POLD4, ADCY9, MRM1, NR0B2, MAU2, GNL3L, IPO9, KHDRBS3, GRM4, CCL25, CTRB2, ATN1, TMEM230, PRPF18,
ITGB5, NPRL3, IL16, LOXL1, CEP57, LOX, CRTAP, INF2, IFNA2, DSG2, COL4A3, KAT7, B9D2, PRKAG2, FSCN1, KLHL35, DIO3, BTF3P11, APMAP, NOTCH2, GDI2, OLFML2B, PRDX3, PTGDR, DKFZP434A062,
PLS1, WASF3, ARHGEF18, HUNK, IGHM, MARS1, MPP3, MNAT1, ATP2A3, PPFIBP2, CDKN1B, NR0B1, NAXD, BATF, LSM14A, NFIB, MSX1, COPS8, TBC1D1, KLHL9, NOTCH1, TAX1BP1, FASTKD1, CCDC144A, IMPDH1,
TAPBPL, GGCX, COLGALT2, PRY

Down-regulated or lower (60):
ADAM28, ADD3, ADM, AKAP9, ARHGEF6, ATP4B, BBS7, BLVRB, C2orf72, CAB39, CACTIN, CASKIN2, CCDC33, CCDC40, CCNC, CHD8, CHPF2, CIAO3, CIB2, CLNS1A, CMPK1, CPNE3, CRB1, CRX, DAG1,
DCP1A, DCPS, DENR, DKK3, DNAL4, DPY19L2P2, DUSP7, ENOPH1, FKBP4, GARRE1, GDPD5, GPAA1, GRB10, GRIN1, HNF4A, HNRNPH2, KIF2C, KPNA6, LINC00115, MIF, NOP14-AS1, NTRK2, NUDT7, OR7C1, PMVK,
POGLUT2, RAB11FIP2, RAP2A, SATB1, SEC22B, TFDP1, TNFRSF4, USP14, WDR83OS, ZNF862

Set: CPC006 LOVO 6H-cyclosporine-10.0
